Sulfisoxazole_A-427
Homo sapiens, Harmonizome dataset Tahoe Therapeutics Tahoe 100M Perturbation Atlas

Sulfisoxazole perturbation in A-427 cell line (Tahoe Therapeutics)

Set type: drug perturbation
Association: gene-drug perturbation associations by differential expression of gene following drug perturbation
Measurement: gene expression by RNA-seq

Increased expression (100):
HSP90AB1 HSP90AA1 SCD JMJD1C YBX3 VMP1 TPM3 EZR AREG RRM2 ASPH RPS12 CRIM1 ERC1 PRRC2C ERO1A PITPNC1 TMEM41B AKAP12 RPS3 ALDH1A1 SYNE2 MACF1 ANKRD12 AGAP1
HNRNPA1 ZNF638 ANXA1 RPL4 RERE WWOX ENO1 NR2F1 ZSWIM6 IGF2BP3 CALR RBM39 NHSL1 FUS RPS2 SMC1A EIF3A KDM2A PCDH9 TBC1D5 LUC7L3 CTNNA1 CEP192 EGR1 EIF4B
PTMA ZNF292 CHD4 SMC4 MBD5 SMYD3 SPTBN1 SET APLP2 RTN4 KPNB1 PCM1 DNAJA1 NASP RAD51B PTMS R3HDM2 PKM DNAJC5 AUTS2 ARID1A CUBN TFPI PRKCE TAF15
EHBP1 PCBP2 NALF1 YWHAG KMT2D RPS18 PRDX1 SRRM2 KMT2C DLGAP1 ATP11A PHF21A NLGN1 HSPA8 NEBL PLOD2 EXOC4 DIAPH3 TPR NFE2L1 LGALS12 TRAPPC9 MAML3 SLC2A3 ANKS1B

Decreased expression (100):
GAPDH, MMP12, STARD4, CELF2, VIM, ADGRG6, SLC38A2, PHLDA1, CXADR, SEMA3A, ACTG1, HMGA1, CLDN1, RPLP0, AHNAK, DKK1, BCHE, ERBB4, ATP5F1B, TMEM123, DLC1, SERPINB2, ZNF804A, LDHA, LRRTM4,
PDE4D, PCNP, LRPPRC, VDAC1, MGAT4C, MDM2, PLK2, TEAD1, EIF4G2, RPS24, ZNF217, RAB1A, MYL12B, NEK7, TENM3, NABP1, ECT2, HSPA5, GASK1B, CDK17, WASF2, MTAP, RPS23, KLF6, ACTR2,
WDR45B, SPDYA, TM4SF1, PPP2CA, POTEF, RPL27A, KPNA4, TPT1, CMSS1, MYPN, UBC, OXR1, BIRC2, UHMK1, CANX, LARP1, PUM2, CDK6, GNB1, TSC22D2, TBL1XR1, CRISPLD1, KLHL24, H3-3B, RPS15,
NCEH1, RPL6, NDUFV2, S100A6, CLTC, WDR43, RPL19, PABPC1, COPB2, ELP4, NPC1, ARHGAP12, RAP1B, HSPB1, SLC25A36, RPL32, MON2, NME2, TUBA1B, VPS8, MOB1A, IL6ST, EIF2AK1, BRWD1, TGIF1
